Organism: Homo sapiens
Source: Enrichr library LINCS L1000 Chem Pert
Set type: genes differentially expressed after treatment with a drug or compound
Resource: https://clue.io/

Up-regulated or higher (150):
- TCEA2 (transcription elongation factor A2)
- DNAJB2 (DnaJ heat shock protein family (Hsp40) member B2)
- USP9X (ubiquitin specific peptidase 9 X-linked)
- SPATA20 (spermatogenesis associated 20)
- ZNF277 (zinc finger protein 277)
- GRN (granulin precursor)
- CD55 (CD55 molecule (Cromer blood group))
- POLR1D (RNA polymerase I and III subunit D)
- GSTZ1 (glutathione S-transferase zeta 1)
- PGLS (6-phosphogluconolactonase)
- CCDC92 (coiled-coil domain containing 92)
- CSNK2A2 (casein kinase 2 alpha 2)
- AXIN1 (axin 1)
- SIDT2 (SID1 transmembrane family member 2)
- POLD4 (DNA polymerase delta 4, accessory subunit)
- ERGIC3 (ERGIC and golgi 3)
- IRS2 (insulin receptor substrate 2)
- PAM (peptidylglycine alpha-amidating monooxygenase)
- RNF167 (ring finger protein 167)
- KCNN4 (potassium calcium-activated channel subfamily N member 4)
- DUSP4 (dual specificity phosphatase 4)
- GSN (gelsolin)
- CDC50B (cell division cycle 50 P4-ATPase accessory subunit B)
- LTA4H (leukotriene A4 hydrolase)
- RPS27L (ribosomal protein S27 like)
- SPOCK1 (SPARC (osteonectin), cwcv and kazal like domains proteoglycan 1)
- MGLL (monoglyceride lipase)
- SYNJ2 (synaptojanin 2)
- FOXO4 (forkhead box O4)
- RASSF2 (Ras association domain family member 2)
- CDKN1C (cyclin dependent kinase inhibitor 1C)
- FOXN3 (forkhead box N3)
- ALCAM (activated leukocyte cell adhesion molecule)
- TLE2 (TLE family member 2, transcriptional corepressor)
- PYGL (glycogen phosphorylase L)
- FOSB (FosB proto-oncogene, AP-1 transcription factor subunit)
- FLNA (filamin A)
- GALC (galactosylceramidase)
- SPSB3 (splA/ryanodine receptor domain and SOCS box containing 3)
- EPS8 (EGFR pathway substrate 8, signaling adaptor)
- ATP5MC2 (ATP synthase membrane subunit c locus 2)
- TCF25 (TCF25 ribosome quality control complex subunit)
- CDK5RAP3 (CDK5 regulatory subunit associated protein 3)
- MNT (MAX network transcriptional repressor)
- OPTN (optineurin)
- HMOX1 (heme oxygenase 1)
- ZNF185 (zinc finger protein 185 with LIM domain)
- QPCT (glutaminyl-peptide cyclotransferase)
- HEBP1 (heme binding protein 1)
- TRIM8 (tripartite motif containing 8)
- TP53 (tumor protein p53)
- IMPDH2 (inosine monophosphate dehydrogenase 2)
- TTC3 (tetratricopeptide repeat domain 3)
- DOCK9 (dedicator of cytokinesis 9)
- LDOC1 (LDOC1 regulator of NFKB signaling)
- RPS6KA2 (ribosomal protein S6 kinase A2)
- SNHG32 (small nucleolar RNA host gene 32)
- EPAS1 (endothelial PAS domain protein 1)
- VPS51 (VPS51 subunit of GARP complex)
- EIF4B (eukaryotic translation initiation factor 4B)
- NAV2 (neuron navigator 2)
- HDAC6 (histone deacetylase 6)
- DHRS7 (dehydrogenase/reductase 7)
- SLC35E2B (solute carrier family 35 member E2B)
- PDGFC (platelet derived growth factor C)
- ELOVL4 (ELOVL fatty acid elongase 4)
- CCNG2 (cyclin G2)
- GSE1 (Gse1 coiled-coil protein)
- LETMD1 (LETM1 domain containing 1)
- FAM114A1 (family with sequence similarity 114 member A1)
- PRAF2 (PRA1 domain family member 2)
- SAT1 (spermidine/spermine N1-acetyltransferase 1)
- RASGRP1 (RAS guanyl releasing protein 1)
- BAZ2B (bromodomain adjacent to zinc finger domain 2B)
- SULT1A1 (sulfotransferase family 1A member 1)
- NOP53 (NOP53 ribosome biogenesis factor)
- CDK19 (cyclin dependent kinase 19)
- YPEL5 (yippee like 5)
- DNAJC12 (DnaJ heat shock protein family (Hsp40) member C12)
- ZNF91 (zinc finger protein 91)
- TFF1 (trefoil factor 1)
- ITGB4 (integrin subunit beta 4)
- RPL22 (ribosomal protein L22)
- TPP1 (tripeptidyl peptidase 1)
- LAMB3 (laminin subunit beta 3)
- INPP1 (inositol polyphosphate-1-phosphatase)
- CCNB1IP1 (cyclin B1 interacting protein 1)
- FBN1 (fibrillin 1)
- CIRBP (cold inducible RNA binding protein)
- IGBP1 (immunoglobulin binding protein 1)
- MVP (major vault protein)
- MYO1D (myosin ID)
- CYTH1 (cytohesin 1)
- QARS
- PLXND1 (plexin D1)
- MAN2A1 (mannosidase alpha class 2A member 1)
- NPEPL1 (aminopeptidase like 1)
- TPM1 (tropomyosin 1)
- PBXIP1 (PBX homeobox interacting protein 1)
- AZGP1 (alpha-2-glycoprotein 1, zinc-binding)
- VPS13C (vacuolar protein sorting 13 homolog C)
- ATP9A (ATPase phospholipid transporting 9A)
- ORAI3 (ORAI calcium release-activated calcium modulator 3)
- INSR (insulin receptor)
- NPIPA1 (nuclear pore complex interacting protein family member A1)
- WDR45 (WD repeat domain 45)
- UBXN1 (UBX domain protein 1)
- HBP1 (HMG-box transcription factor 1)
- PNRC1 (proline rich nuclear receptor coactivator 1)
- AMIGO2 (adhesion molecule with Ig like domain 2)
- PDCD4 (programmed cell death 4)
- RALGDS (ral guanine nucleotide dissociation stimulator)
- CYFIP2 (cytoplasmic FMR1 interacting protein 2)
- GOLGB1 (golgin B1)
- SERPINE1 (serpin family E member 1)
- ITGA3 (integrin subunit alpha 3)
- GAA (alpha glucosidase)
- H2AC6 (H2A clustered histone 6)
- MTMR11 (myotubularin related protein 11)
- TGFB1I1 (transforming growth factor beta 1 induced transcript 1)
- HSD17B11 (hydroxysteroid 17-beta dehydrogenase 11)
- RAP1GAP (RAP1 GTPase activating protein)
- WDR13 (WD repeat domain 13)
- RPL28 (ribosomal protein L28)
- CAMLG (calcium modulating ligand)
- TPCN1 (two pore segment channel 1)
- ATP6AP1 (ATPase H+ transporting accessory protein 1)
- AGR2 (anterior gradient 2, protein disulphide isomerase family member)
- CALCOCO1 (calcium binding and coiled-coil domain 1)
- ABCC3 (ATP binding cassette subfamily C member 3)
- FAXDC2 (fatty acid hydroxylase domain containing 2)
- VAT1 (vesicle amine transport 1)
- HLA-E (major histocompatibility complex, class I, E)
- SFXN3 (sideroflexin 3)
- LOC399491
- COL4A1 (collagen type IV alpha 1 chain)
- P4HTM (prolyl 4-hydroxylase, transmembrane)
- PKD1P1 (polycystin 1, transient receptor potential channel interacting pseudogene 1)
- AHNAK2 (AHNAK nucleoprotein 2)
- TIPARP (TCDD inducible poly(ADP-ribose) polymerase)
- IDS (iduronate 2-sulfatase)
- R3HDM2 (R3H domain containing 2)
- VEGFC (vascular endothelial growth factor C)
- SOX4 (SRY-box transcription factor 4)
- FKBP1B (FKBP prolyl isomerase 1B)
- DST (dystonin)
- CUL7 (cullin 7)
- LAMC2 (laminin subunit gamma 2)
- PLSCR3 (phospholipid scramblase 3)
- DKK3 (dickkopf Wnt signaling pathway inhibitor 3)

Down-regulated or lower (153):
AEBP1, AK4, ALG8, ASF1A, ATAD2, ATP5MC1, AUNIP, AURKA, BAG2, BCHE, BIRC5, BRCA1, CCDC86, CCL2, CCNA2, CCND3, CDC25A, CDC45, CDC6, CDK1, CDK2, CENPN, CENPU, CHEK2, CNN3,
CSE1L, CXCL14, CYB5A, CYCS, DBF4, DHFR, DNA2, DPT, DSCC1, DTL, EIF1AX, EIF4EBP1, ENO1, ESR1, EXO1, FABP5, FABP7, FEN1, FH, FKBP14, FOLR1, G3BP1, GINS1, GINS2, GINS3,
GINS4, HAT1, HMGCS1, HSPB8, IGKV4-1, IL13RA2, IL1RN, KRT13, KRT4, KRT5, LAPTM4B, LCN2, LEF1, LMNB1, LMO4, LSM3, LTF, MAD2L1, MAK16, MCAM, MCM10, MCM3, MCM4, MCM5, MCM6,
MFAP4, MMP12, MPZL1, MRPL35, MRPS28, MRTO4, MYBL2, NTRK2, NUP88, ODC1, OIP5, ORC6, PAK1IP1, PBK, PDHX, PDSS1, PEA15, PHGDH, PHLDA1, PI3, PITX1, PLPBP, POLD2, POLE2, POLE3,
POLR3K, POP5, PPIF, PRAME, PSAT1, PSMC3IP, PSMD11, PSMD12, PSME3, PTGDS, RAD51, RAE1, RANBP1, RFC2, RFC3, RFC4, RFC5, RPIA, RRS1, S100A8, S100A9, SCARB1, SDHAF3, SFN, SHCBP1,
SKP2, SNRNP25, SPINK5, SPP1, SPRR1A, SPRR3, SRM, SRSF10, SRSF7, SSR1, STRA13, TCL1A, TEX30, TFAM, TIPIN, TK1, TMED2, TMEM38B, TMEM70, TMPO, TPSAB1, TRIP13, TSEN2, UCHL5, VRK1,
YKT6, ZBTB18, ZWINT

Gene set: LJP008 A549 24H-GSK-1059615-10
